Organism: Homo sapiens
Source: Enrichr library LINCS L1000 Chem Pert
Set type: genes differentially expressed after treatment with a drug or compound
Resource: https://clue.io/

Up-regulated or higher (7):
ALDOB, HSP90B1, HSPH1, MELK, PTK2B, SYNGR3, WASHC3

Down-regulated or lower (1):
- COLGALT2 (collagen beta(1-O)galactosyltransferase 2)

Set: CPC014 VCAP 6H-BRD-A77467113-10.0
